LJP005 HS578T 24H-NVP-AUY922-10
Homo sapiens, Enrichr library LINCS L1000 Chem Pert

Set type: genes differentially expressed after treatment with a drug or compound
Resource: https://clue.io/

Up-regulated or higher (101):
ABCC4 AGAP1 AMFR ASMTL ASPM AURKA BAG3 BEX4 BNIP3L CASP7 CCNB2 CCNG1 CCNG2 CD99 CDK19 CHN1 CITED2 CKS2 CLU COBL COL4A5 CPS1 CRABP1 CRYZ CST3
CTSW CXCL13 CYFIP2 DAPK1 DLGAP5 DNAJB1 EIF4B FTH1 FXR1 GAS1 GLUL GPM6B GREB1 GYS1 H2BC12 HMGB2 HSP90B1 HSPA1A HSPA8 HSPD1 HSPH1 IGL ITM2A JMJD6 KIF20A
KMT2A LOC100272216 MAOB MAP1A MME MMP9 MXRA7 NCOA1 NDRG1 NEDD4L NHERF1 NME4 NOTCH3 NUSAP1 P4HA2 PBXIP1 PCBD1 PDE4B PIK3C2B PIK3R3 PIR PRAME PTGS2 PTOV1 PTTG1
QPRT RCN1 RGS2 RPL28 RPL31 RUNX3 SELENBP1 SELENOP SELENOW SERPINA1 SOD2 SPR STK26 SULT1A1 SULT1A2 TFPI TNNT1 TOP2A TRPS1 TSPAN13 TTC3 UBE2C WDTC1 WFS1 YKT6
YPEL5

Down-regulated or lower (119):
- ABCA1 (ATP binding cassette subfamily A member 1)
- AKAP12 (A-kinase anchoring protein 12)
- ALDH1A3 (aldehyde dehydrogenase 1 family member A3)
- AMIGO2 (adhesion molecule with Ig like domain 2)
- AREG (amphiregulin)
- ARL4C (ARF like GTPase 4C)
- ASNS (asparagine synthetase (glutamine-hydrolyzing))
- ATF3 (activating transcription factor 3)
- ATP1B1 (ATPase Na+/K+ transporting subunit beta 1)
- AXL (AXL receptor tyrosine kinase)
- BEX1 (brain expressed X-linked 1)
- BTG1 (BTG anti-proliferation factor 1)
- CALML5 (calmodulin like 5)
- CCDC85B (coiled-coil domain containing 85B)
- CCL2 (C-C motif chemokine ligand 2)
- CCN1 (cellular communication network factor 1)
- CCN2 (cellular communication network factor 2)
- CCND1 (cyclin D1)
- CD36 (CD36 molecule (CD36 blood group))
- CEMIP (cell migration inducing hyaluronidase 1)
- CHAC1 (ChaC glutathione specific gamma-glutamylcyclotransferase 1)
- CHGB (chromogranin B)
- COL9A3 (collagen type IX alpha 3 chain)
- COMP (cartilage oligomeric matrix protein)
- CXCL12 (C-X-C motif chemokine ligand 12)
- CYP1B1 (cytochrome P450 family 1 subfamily B member 1)
- CYTH1 (cytohesin 1)
- DACT1 (dishevelled binding antagonist of beta catenin 1)
- DDX21 (DExD-box helicase 21)
- DHRS2 (dehydrogenase/reductase 2)
- DICER1 (dicer 1, ribonuclease III)
- DLC1 (DLC1 Rho GTPase activating protein)
- DLX2 (distal-less homeobox 2)
- DUSP6 (dual specificity phosphatase 6)
- EGR3 (early growth response 3)
- EMP1 (epithelial membrane protein 1)
- EPHA2 (EPH receptor A2)
- EREG (epiregulin)
- ETV1 (ETS variant transcription factor 1)
- F2RL1 (F2R like trypsin receptor 1)
- FABP5 (fatty acid binding protein 5)
- FAM216A (family with sequence similarity 216 member A)
- FBXO21 (F-box protein 21)
- FHL2 (four and a half LIM domains 2)
- FJX1 (four-jointed box kinase 1)
- FOSL1 (FOS like 1, AP-1 transcription factor subunit)
- GATA6 (GATA binding protein 6)
- GEM (GTP binding protein overexpressed in skeletal muscle)
- HBEGF (heparin binding EGF like growth factor)
- HDAC9 (histone deacetylase 9)
- HLA-DQA1 (major histocompatibility complex, class II, DQ alpha 1)
- HLA-DQB1 (major histocompatibility complex, class II, DQ beta 1)
- ID1 (inhibitor of DNA binding 1)
- ID4 (inhibitor of DNA binding 4)
- IER3 (immediate early response 3)
- INA (internexin neuronal intermediate filament protein alpha)
- INHBA (inhibin subunit beta A)
- JUN (Jun proto-oncogene, AP-1 transcription factor subunit)
- KCTD12 (potassium channel tetramerization domain containing 12)
- KLF10 (KLF transcription factor 10)
- KLF4 (KLF transcription factor 4)
- LIF (LIF interleukin 6 family cytokine)
- LMCD1 (LIM and cysteine rich domains 1)
- MAP1B (microtubule associated protein 1B)
- MARS1 (methionyl-tRNA synthetase 1)
- MCL1 (MCL1 apoptosis regulator, BCL2 family member)
- MMP19 (matrix metallopeptidase 19)
- MMP7 (matrix metallopeptidase 7)
- MRTO4 (MRT4 homolog, ribosome maturation factor)
- MTHFD2 (methylenetetrahydrofolate dehydrogenase (NADP+ dependent) 2, methenyltetrahydrofolate cyclohydrolase)
- MX1 (MX dynamin like GTPase 1)
- MYC (MYC proto-oncogene, bHLH transcription factor)
- NAV3 (neuron navigator 3)
- NME1 (NME/NM23 nucleoside diphosphate kinase 1)
- NOP10 (NOP10 ribonucleoprotein)
- NPTX2 (neuronal pentraxin 2)
- PAWR (pro-apoptotic WT1 regulator)
- PCSK1 (proprotein convertase subtilisin/kexin type 1)
- PDGFA (platelet derived growth factor subunit A)
- PDGFRA (platelet derived growth factor receptor alpha)
- PHLDA1 (pleckstrin homology like domain family A member 1)
- PHLDA2 (pleckstrin homology like domain family A member 2)
- PLAT (plasminogen activator, tissue type)
- PNP (purine nucleoside phosphorylase)
- POLR1G (RNA polymerase I subunit G)
- PRSS3 (serine protease 3)
- PSAT1 (phosphoserine aminotransferase 1)
- PUM3 (pumilio RNA binding family member 3)
- RECQL (RecQ like helicase)
- RFC2 (replication factor C subunit 2)
- RFTN1 (raftlin, lipid raft linker 1)
- RGS4 (regulator of G protein signaling 4)
- RNF128 (ring finger protein 128)
- RRS1 (regulator of ribosome synthesis 1)
- SCG5 (secretogranin V)
- SDC4 (syndecan 4)
- SERPINB2 (serpin family B member 2)
- SERPINE1 (serpin family E member 1)
- SERPINE2 (serpin family E member 2)
- SHMT2 (serine hydroxymethyltransferase 2)
- SLC20A1 (solute carrier family 20 member 1)
- SLC35G2 (solute carrier family 35 member G2)
- SLC38A1 (solute carrier family 38 member 1)
- SPRY4 (sprouty RTK signaling antagonist 4)
- STX1A (syntaxin 1A)
- SULF1 (sulfatase 1)
- SYNCRIP (synaptotagmin binding cytoplasmic RNA interacting protein)
- TFPI2 (tissue factor pathway inhibitor 2)
- THBD (thrombomodulin)
- THBS1 (thrombospondin 1)
- TIPARP (TCDD inducible poly(ADP-ribose) polymerase)
- TLR4 (toll like receptor 4)
- TM4SF1 (transmembrane 4 L six family member 1)
- TNFRSF12A (TNF receptor superfamily member 12A)
- TNPO1 (transportin 1)
- TRIB3 (tribbles pseudokinase 3)
- UPP1 (uridine phosphorylase 1)
- VCAN (versican)
- VSNL1 (visinin like 1)
